Set: Aprepitant_NCI-H23
Species: Homo sapiens
Database: Harmonizome dataset Tahoe Therapeutics Tahoe 100M Perturbation Atlas
Description: Aprepitant perturbation in NCI-H23 cell line (Tahoe Therapeutics)
Set type: drug perturbation
Association: gene-drug perturbation associations by differential expression of gene following drug perturbation
Measurement: gene expression by RNA-seq

Increased expression (100):
- TXNRD1 (thioredoxin reductase 1)
- TFPI2 (tissue factor pathway inhibitor 2)
- KPNA4 (karyopherin subunit alpha 4)
- PABPC1 (poly(A) binding protein cytoplasmic 1)
- EEF1A1 (eukaryotic translation elongation factor 1 alpha 1)
- GRAMD1B (GRAM domain containing 1B)
- ADAR (adenosine deaminase RNA specific)
- CAPZA1 (capping actin protein of muscle Z-line subunit alpha 1)
- ERRFI1 (ERBB receptor feedback inhibitor 1)
- SRGAP1 (SLIT-ROBO Rho GTPase activating protein 1)
- MARCHF4 (membrane associated ring-CH-type finger 4)
- HNRNPA2B1 (heterogeneous nuclear ribonucleoprotein A2/B1)
- CTTNBP2NL (CTTNBP2 N-terminal like)
- TM4SF1 (transmembrane 4 L six family member 1)
- TMEM41B (transmembrane protein 41B)
- ANKRD36 (ankyrin repeat domain 36)
- OGA (O-GlcNAcase)
- TRIO (trio Rho guanine nucleotide exchange factor)
- BIRC2 (baculoviral IAP repeat containing 2)
- RUSC2 (RUN and SH3 domain containing 2)
- KLF7 (KLF transcription factor 7)
- FLOT1 (flotillin 1)
- EEF2 (eukaryotic translation elongation factor 2)
- ANKRD36B (ankyrin repeat domain 36B)
- KRT18 (keratin 18)
- NFAT5 (nuclear factor of activated T cells 5)
- BNIP3L (BCL2 interacting protein 3 like)
- CRIM1 (cysteine rich transmembrane BMP regulator 1)
- SPRED2 (sprouty related EVH1 domain containing 2)
- UBE2D3 (ubiquitin conjugating enzyme E2 D3)
- ITGB1 (integrin subunit beta 1)
- STAT1 (signal transducer and activator of transcription 1)
- RTN4 (reticulon 4)
- EIF2AK2 (eukaryotic translation initiation factor 2 alpha kinase 2)
- SLC38A2 (solute carrier family 38 member 2)
- ADAM17 (ADAM metallopeptidase domain 17)
- YES1 (YES proto-oncogene 1, Src family tyrosine kinase)
- IMMP2L (inner mitochondrial membrane peptidase subunit 2)
- ETS1 (ETS proto-oncogene 1, transcription factor)
- EIF4B (eukaryotic translation initiation factor 4B)
- JAK1 (Janus kinase 1)
- SMAD3 (SMAD family member 3)
- HNRNPA1 (heterogeneous nuclear ribonucleoprotein A1)
- ITPRID2 (ITPR interacting domain containing 2)
- MAP3K14 (mitogen-activated protein kinase kinase kinase 14)
- CTTN (cortactin)
- KCMF1 (potassium channel modulatory factor 1)
- TEAD1 (TEA domain transcription factor 1)
- RAB10 (RAB10, member RAS oncogene family)
- HSP90AB1 (heat shock protein 90 alpha family class B member 1)
- RLIM (ring finger protein, LIM domain interacting)
- IL6ST (interleukin 6 cytokine family signal transducer)
- IGF2BP3 (insulin like growth factor 2 mRNA binding protein 3)
- PIP5K1A (phosphatidylinositol-4-phosphate 5-kinase type 1 alpha)
- ANO6 (anoctamin 6)
- RASAL2 (RAS protein activator like 2)
- SBF2 (SET binding factor 2)
- LSM14A (LSM14A mRNA processing body assembly factor)
- USP9X (ubiquitin specific peptidase 9 X-linked)
- SIPA1L1 (signal induced proliferation associated 1 like 1)
- ITGA2 (integrin subunit alpha 2)
- CNBP (CCHC-type zinc finger nucleic acid binding protein)
- MDM2 (MDM2 proto-oncogene)
- TRIP12 (thyroid hormone receptor interactor 12)
- CEP192 (centrosomal protein 192)
- TPM3 (tropomyosin 3)
- UBA6 (ubiquitin like modifier activating enzyme 6)
- ADAM9 (ADAM metallopeptidase domain 9)
- PUM2 (pumilio RNA binding family member 2)
- PCMTD2 (protein-L-isoaspartate (D-aspartate) O-methyltransferase domain containing 2)
- XPO1 (exportin 1)
- CCNT1 (cyclin T1)
- RRM2 (ribonucleotide reductase regulatory subunit M2)
- SMURF2 (SMAD specific E3 ubiquitin protein ligase 2)
- MYPN (myopalladin)
- CAPRIN1 (cell cycle associated protein 1)
- CEP95 (centrosomal protein 95)
- HSPA8 (heat shock protein family A (Hsp70) member 8)
- PALS1 (protein associated with LIN7 1, MAGUK p55 family member)
- ANKRD17 (ankyrin repeat domain 17)
- MIS18BP1 (MIS18 binding protein 1)
- RBM33 (RNA binding motif protein 33)
- RNF169 (ring finger protein 169)
- SNRNP200 (small nuclear ribonucleoprotein U5 subunit 200)
- HNRNPA3 (heterogeneous nuclear ribonucleoprotein A3)
- ARFGEF2 (ARF guanine nucleotide exchange factor 2)
- SNAP25 (synaptosome associated protein 25)
- ANXA5 (annexin A5)
- YWHAZ (tyrosine 3-monooxygenase/tryptophan 5-monooxygenase activation protein zeta)
- PCNX1 (pecanex 1)
- TJP1 (tight junction protein 1)
- STK4 (serine/threonine kinase 4)
- CXADR (CXADR cell adhesion molecule)
- CCND2 (cyclin D2)
- ANKRD36C (ankyrin repeat domain 36C)
- UBAP2L (ubiquitin associated protein 2 like)
- MARCHF6 (membrane associated ring-CH-type finger 6)
- USP22 (ubiquitin specific peptidase 22)
- ERBIN (erbb2 interacting protein)
- EIF1 (eukaryotic translation initiation factor 1)

Decreased expression (100):
ITPR2, AKAP12, HSP90B1, GAPDH, HSPA5, ACTG1, EGR1, POTEF, MTHFD1L, AFF3, TMSB10, PTMA, RPS3, HMGA2, MARCKS, NCOA7, HSP90AA1, ZNF638, GBE1, TANC2, GOLGB1, RPS8, PITPNC1, ATRX, IER3,
RPL37A, RSF1, RYR3, BBX, SCD, BPTF, GNAS, IGF2, MORF4L2, USP34, RIMS2, FMNL2, ERO1A, HLA-B, PDE10A, NDRG1, HNRNPC, NOP58, LRRFIP1, PPP1R10, SRRM2, BRD2, YWHAB, CAVIN1, PRH1,
RSRC2, LUC7L3, EIF5B, NAP1L1, ASH1L, RPL37, SENP6, NF1, LOXL2, FAM177A1, TNKS, ANKRD11, LRRC23, BNC2, MACF1, RPL36, FUS, PTK2, PPP4R3B, PARP14, EIF4G3, RPS10, ZMYND8, ROCK1, CCNL1,
CALM1, ZCCHC7, TBC1D8, RPL28, RERE, CACNA2D1, TRMT11, PATJ, ARB2A, WSB1, ANKHD1, SUPT3H, ASCC3, JUN, TPM4, SPECC1L, PKM, MTDH, ATG7, TSC22D2, TAS2R14, AAK1, POLR2A, CSGALNACT1, RBM39
